Set: ETS2_KD_GSE62168_259_mouse_mouse trophoblast stem cells
Species: Mus musculus (genes given as human orthologs)
Database: Harmonizome dataset GEO Signatures of Differentially Expressed Genes for Gene Perturbations
Study: GSE62168
Link: http://www.ncbi.nlm.nih.gov/geo/query/acc.cgi?acc=GSE62168
Set type: gene perturbation
Association: gene-gene associations by differential expression of gene A following perturbation of gene B
Measurement: gene expression by microarray

Increased expression (225):
CDC34, SSR2, EGFL6, MYO1A, CLDN6, DUSP9, HK3, ELF3, PLG, HSPB1, PGM2L1, PCLAF, ST13, NOX4, RAB7A, PFDN5, QPCT, ADD1, TTLL5, RAB2B, ARHGEF33, TMEM69, CLCN1, DCTN3, PYURF,
BATF3, STRIP1, SVIL, GKAP1, PLAC1, H2BC10, TPGS1, OSGEP, COX8A, CCL1, RB1CC1, NUDT16L1, ARHGDIB, BAZ1A, GJC2, REM2, TGM2, EFNA4, WHAMM, TRPV2, EFL1, LXN, PTGES, ZBTB46, DSC2,
NACC1, GJB5, CNPPD1, KRT7, COL24A1, TMEM54, TCN2, ACYP2, BTBD9, PRSS45P, SRPK2, DAP, STMN1, ANXA4, TBK1, NEDD9, EPHB3, IVD, FGFBP1, RGS20, SAFB2, BCOR, WNT4, FAM222A, REXO1,
PPP1R8, MVP, DUSP14, PCCB, SDC4, ACER3, METTL25, SUMF1, HDAC6, TBC1D16, UGT2B10, CLDN14, MRPL18, DPH7, PHF6, SYNE3, POU5F2, PLPPR1, PLBD1, LGALS9B, UBR7, SUSD4, RNFT2, NDRG1, KRT18,
B3GNT7, CD1D, PRSS8, PARM1, CCN3, TMEM167A, ACBD7, CTNNA1, ENTHD1, MAPK13, DRG1, CHDH, LMO4, PSAP, KLHL4, GABARAP, SLC7A4, SLC5A8, SLC40A1, CPB1, DAZAP2, CYBA, CNTNAP1, PTPRC, TPGS2,
YIF1B, ELOF1, FOLR1, EEF1A2, ANXA1, TATDN1, SLC9A6, OSBPL3, PLIN3, JAG1, CCDC57, EHMT2, PLXDC1, RRAGA, ACAD11, SERPINI1, CITED2, RRP15, VAMP8, PPP4R2, DPP6, EFHD2, PPARG, DHRS11, TUBA3E,
SERPINE1, CITED1, PDE5A, LGR6, SIRT7, INTS6, IGSF23, CASKIN1, ASCL2, GATA1, SLC25A24, PCDHB1, ZNRF2, KRT19, KRT8, WNT8B, FOXJ2, FBXO21, TM9SF1, RPRD1A, NMI, ASB4, HMX2, MXD1, ZFYVE26,
BBC3, XIRP1, LGALS3, MORF4L2, MBNL3, ATP2C2, TTC7A, IFIH1, KLK10, PPM1E, GABARAPL1, PRAMEF12, CLRN1, ASCC3, PTBP1, SLC25A35, FBXO15, PCSK1N, ECH1, TMEM170B, TJP3, EPHX4, KXD1, MAF, EMP1,
FBP2, RAC3, CYP17A1, STAC2, NRK, TPMT, SLC5A12, THUMPD2, CDH8, PPIC, PHLDA2, DAG1, AMMECR1, H1-2, AAMP, WDR54, DSP, CSRP1, ZSWIM2, SLC13A1, LIMS2, EHD1, VRK3, DCST2, RNF39

Decreased expression (260):
PPIL3, PRDM6, TMEM158, LCN9, URM1, ZIC2, ARID1B, AKR1A1, CHM, MRPL24, SNUPN, ETS2, NUPR1, IL17RD, CCDC127, CTH, CYP4F12, ZCCHC12, PPP1CB, IFFO2, WNT11, PDZD11, ELOC, MSL2, FKBP1B,
OXCT1, CYP26A1, ZNHIT1, ADO, IL17RC, SPRY4, GNG10, EFCAB9, SOCS2, LCP1, SERTAD4, LPAR1, TRAPPC2, SYT1, PLVAP, MED31, ZFR, UHRF2, SIRAL2, IL5, PTPN12, NEB, TAF5, ADAMTS10, MSH3,
TEAD2, IRX2, CHAC1, PCDH9, SPSB4, LPP, PROM1, ZIC3, PRC1, SOX2, PLCXD2, ZNF790, ROR1, SNU13, NMUR1, TBR1, PDX1, PRSS22, CASP7, STIM2, SYCP3, RBBP8, DBT, CDCA4, HASPIN,
GPR6, SEMA7A, FBXO11, NXT2, GHSR, PRPF39, ETV4, FBXO4, GPN2, SNRPF, LRRC69, LETMD1, MTHFD2, OCRL, EPHX2, PEX26, ELOVL5, RIPK3, OFD1, ODC1, CDR2L, STIM1, CHD8, NIPA1, PROCR,
DUSP1, CHRAC1, ZZEF1, SOCS5, ZNF235, EPHB2, TNFRSF11A, LRRC52, CEMIP2, SLC25A33, FAM81B, ICOS, GALNT12, DGKD, SMIM3, TFR2, PEX13, SERPINH1, CELSR3, ARHGEF2, ATG4C, SMAD7, KEAP1, RNF133, HYCC1,
MARK4, TRPA1, FPGT, PPM1D, SEMA4C, ADCY4, RPAP1, POLE3, NAE1, NANOS1, FOXC2, PSAT1, MFSD6L, GALNT2, IER3, GNAI2, FGF5, RNF138, GARS1, IFITM3, MTHFD1L, ENSA, FMC1, CARD10, DSE,
RAI1, LRRC40, MAMSTR, CASP1, RGS16, EMP3, RBM45, MRRF, CD40, IFRD1, RBPJ, FAM162A, ARMCX1, SORL1, NTN4, CEP44, MN1, DMXL1, S100A10, BLTP3A, KPNA3, AP5Z1, VBP1, KCTD6, CHSY1,
MAX, WSB1, ICA1L, NOAZFP, KCTD12, SLAMF8, HPCAL4, ANKS4B, ATP11B, STARD8, SLC18A2, PRSS46P, NELFA, LYZL1, PDE3B, ROR2, GEMIN4, NARS1, TRIB3, CCDC22, HAUS3, SCPEP1, ANKRD29, FABP5, LSG1,
MYLK, GTF3C3, CHURC1, NOCT, NSFL1C, CSGALNACT2, HRH1, CTBP2, DUSP6, JDP2, ST3GAL5, LY75, N4BP2, TOP2A, CRY1, MPZL1, LMAN1L, MAPRE1, RIN2, STK40, PNRC2, SDHAF3, PC, CCDC66, SLC7A5,
SRPRB, RAB31, COASY, UIMC1, CD276, GATAD2A, CCNY, KCNA7, RDX, RAMP2, USP24, METTL9, WASF1, RNF10, TBXT, CCNYL1, SYCE2, CXCL14, TM9SF3, SCN1A, VIM, PRMT9, MMP9, GDI2, GHRL,
IFITM2, MAPK1, CCDC3, EEA1, MAEL, FBXO5, GCH1, RFC4, CCND1, TTBK2
